Organism: Homo sapiens
Source: CM4AI KOLF21J CRISPRi Gene Perturbation Atlas, Harmonizome

Up-regulated genes (253):
ABCA12, ACADL, ACSL5, ADAP1, AIPL1, AMIGO3, ANGPTL5, ANXA8, ARHGAP15, ART4, ASCL1, ATP2B3, B3GAT2, BEX5, BGN, BPIFA2, BSND, C13orf46, C15orf62, C1orf232, C22orf42, C2orf78, C5orf46, C7, CALML6,
CAMK2A, CAMK2B, CARS1, CATSPERH, CBX4, CCDC195, CCER2, CCL25, CD34, CDADC1, CEND1, CHRM4, CIMAP2, CIMIP1, CLCNKA, CLCNKB, CLDN16, CLDN5, CLEC4C, CLHC1, CLIC1, CLP1, CNTF, CNTN6, COL20A1,
COL23A1, COL7A1, CPA3, CPB1, CPHXL, CPLX4, CRABP1, CTDP1, CTRL, CYLC1, DCAF8L2, DLX4, DMRT1, DNAJB7, DNHD1, DSG3, EDN3, EIF4H, EPO, ERC1, ERICH6B, ERMN, FA2H, FECH, FGF23,
FITM1, FOLR1, FOXA1, FOXE3, GABRA4, GALNT3, GARIN1A, GFI1, GFY, GLUD2, GNRHR, GPR146, GPR149, GRM8, GTF2A1L, H1-6, HAS2, HCRTR2, HESX1, HPN, HRG, HSD17B13, HTD2, HTRA4, IGFBP1,
IL20RB, INPP4B, IQCF3, IQCJ, ITGBL1, KCNA5, KCNS1, KCNV1, KIAA0408, KPNA6, KRT17, KRT86, LBHD1, LCN6, LDLRAD2, LGALS14, LOC124900192, LRRC27, LRRC46, LRRK2, LYL1, LYVE1, MAGEB17, MARCHF3, MAS1,
MEIG1, MEOX1, METTL21C, MINDY4B, MKKS, MLN, MS4A4A, MUC22, MYH2, MYH7B, NAPSA, NFE2, NHLRC4, NNMT, NPIPB7, NRIP2, NXPH4, OPN4, OPRM1, OR13A1, OR14A16, OR9H1, OTOA, P2RX3, PAGR1,
PAPOLA, PCDHB6, PCDHGB1, PCDHGB3, PEMT, PFDN4, PGR, PLA2G2F, PLB1, PNPLA6, POLDIP3, POTEF, POU2AF2, PPP1R3A, PRF1, PRPF3, PRR29, PRSS54, PTH2R, PTRH2, PYGO1, QRFP, R3HDML, RAI2, RGPD6,
RHEX, RNF113B, ROBO4, RP1, RS1, RSPH10B2, SAMD11, SDR9C7, SERPINA12, SERPINE1, SFN, SFPQ, SHOX2, SIGLEC15, SLC1A2, SLC23A1, SLC35A3, SLC38A3, SLC5A1, SLC6A12, SLC9A2, SLC9A3, SLX1A, SMCO2, SNX33,
SPAG8, SPDYE6, SST, ST8SIA4, STARD6, STOML3, SVOP, SYBU, SYTL4, TAS2R30, TAS2R31, TAT, TCAP, TCOF1, THEM5, THSD8, TIGIT, TMEM121, TMEM132D, TMEM150B, TMEM240, TMEM278, TMEM41A, TMEM67, TMPRSS11A,
TMPRSS12, TNR, TOMM20L, TOMM34, TP53AIP1, TRPV3, UGCG, UPK3A, USP31, VMO1, VPS13D, WDR64, WDR77, WDR87, WNK4, WNT16, WNT7B, WSCD1, ZAR1L, ZC2HC1B, ZNF426, ZNF441, ZNF541, ZNF556, ZNF568,
ZNF835, ZNF841, ZPBP

Silenced gene: MACROH2A1
